Organism: Homo sapiens
Source: Enrichr library LINCS L1000 Chem Pert
Set type: genes differentially expressed after treatment with a drug or compound
Resource: https://clue.io/

Up-regulated or higher (63):
- ADGRL2 (adhesion G protein-coupled receptor L2)
- ALDH1A2 (aldehyde dehydrogenase 1 family member A2)
- BAG3 (BAG cochaperone 3)
- CACYBP (calcyclin binding protein)
- CD24 (CD24 molecule)
- CDK2AP2 (cyclin dependent kinase 2 associated protein 2)
- CHORDC1 (cysteine and histidine rich domain containing 1)
- CKAP4 (cytoskeleton associated protein 4)
- COL3A1 (collagen type III alpha 1 chain)
- CRELD2 (CRELD disulfide isomerase 2)
- CYB5R2 (cytochrome b5 reductase 2)
- DAB2 (DAB adaptor protein 2)
- DDIT3 (DNA damage inducible transcript 3)
- DDX10 (DEAD-box helicase 10)
- DNAJA1 (DnaJ heat shock protein family (Hsp40) member A1)
- DNAJB1 (DnaJ heat shock protein family (Hsp40) member B1)
- DNAJB9 (DnaJ heat shock protein family (Hsp40) member B9)
- EFNB2 (ephrin B2)
- GLRX (glutaredoxin)
- GULP1 (GULP PTB domain containing engulfment adaptor 1)
- GUSBP3 (GUSB pseudogene 3)
- H1-2 (H1.2 linker histone, cluster member)
- HERPUD1 (homocysteine inducible ER protein with ubiquitin like domain 1)
- HLA-DQA1 (major histocompatibility complex, class II, DQ alpha 1)
- HMOX1 (heme oxygenase 1)
- HPGD (15-hydroxyprostaglandin dehydrogenase)
- HSP90AB1 (heat shock protein 90 alpha family class B member 1)
- HSP90B1 (heat shock protein 90 beta family member 1)
- HSPA1A (heat shock protein family A (Hsp70) member 1A)
- HSPA6 (heat shock protein family A (Hsp70) member 6)
- HSPA8 (heat shock protein family A (Hsp70) member 8)
- HSPB1 (heat shock protein family B (small) member 1)
- HSPD1 (heat shock protein family D (Hsp60) member 1)
- HSPE1 (heat shock protein family E (Hsp10) member 1)
- HSPH1 (heat shock protein family H (Hsp110) member 1)
- HYOU1 (hypoxia up-regulated 1)
- IER5 (immediate early response 5)
- IGKC (immunoglobulin kappa constant)
- IGKV1-5 (immunoglobulin kappa variable 1-5)
- IGKV4-1 (immunoglobulin kappa variable 4-1)
- JCHAIN (joining chain of multimeric IgA and IgM)
- JMJD6 (jumonji domain containing 6, arginine demethylase and lysine hydroxylase)
- KCNJ2 (potassium inwardly rectifying channel subfamily J member 2)
- LIMCH1 (LIM and calponin homology domains 1)
- MAGT1 (magnesium transporter 1)
- MANF (mesencephalic astrocyte derived neurotrophic factor)
- MMP12 (matrix metallopeptidase 12)
- MMP7 (matrix metallopeptidase 7)
- NEDD9 (neural precursor cell expressed, developmentally down-regulated 9)
- PAPSS2 (3'-phosphoadenosine 5'-phosphosulfate synthase 2)
- PERP (p53 apoptosis effector related to PMP22)
- PLPP3 (phospholipid phosphatase 3)
- PNKP (polynucleotide kinase 3'-phosphatase)
- PRAME (PRAME nuclear receptor transcriptional regulator)
- RAD9A (RAD9 checkpoint clamp component A)
- RGCC (regulator of cell cycle)
- SATB1 (SATB homeobox 1)
- SDF2L1 (stromal cell derived factor 2 like 1)
- SERPINH1 (serpin family H member 1)
- SLC7A11 (solute carrier family 7 member 11)
- TXNRD1 (thioredoxin reductase 1)
- UGDH (UDP-glucose 6-dehydrogenase)
- XBP1 (X-box binding protein 1)

Down-regulated or lower (57):
- ADIPOQ (adiponectin, C1Q and collagen domain containing)
- AHNAK (AHNAK nucleoprotein)
- AOX1 (aldehyde oxidase 1)
- APOD (apolipoprotein D)
- APOLD1 (apolipoprotein L domain containing 1)
- AREG (amphiregulin)
- BASP1 (brain abundant membrane attached signal protein 1)
- BEX1 (brain expressed X-linked 1)
- CA12 (carbonic anhydrase 12)
- CCND2 (cyclin D2)
- CD36 (CD36 molecule (CD36 blood group))
- CFD (complement factor D)
- CHRDL1 (chordin like 1)
- COMP (cartilage oligomeric matrix protein)
- DAPK1 (death associated protein kinase 1)
- DES (desmin)
- ELOVL5 (ELOVL fatty acid elongase 5)
- EREG (epiregulin)
- F13A1 (coagulation factor XIII A chain)
- FGFR3 (fibroblast growth factor receptor 3)
- FHL1 (four and a half LIM domains 1)
- FKBP5 (FKBP prolyl isomerase 5)
- FZD7 (frizzled class receptor 7)
- GRB14 (growth factor receptor bound protein 14)
- HES1 (hes family bHLH transcription factor 1)
- IER3 (immediate early response 3)
- IL1B (interleukin 1 beta)
- JADE2 (jade family PHD finger 2)
- LOC728855
- MFAP5 (microfibril associated protein 5)
- MYO5C (myosin VC)
- NFKBIA (NFKB inhibitor alpha)
- NPY1R (neuropeptide Y receptor Y1)
- PDCD4 (programmed cell death 4)
- PDGFA (platelet derived growth factor subunit A)
- PDK4 (pyruvate dehydrogenase kinase 4)
- PDZK1 (PDZ domain containing 1)
- PER2 (period circadian regulator 2)
- PLIN1 (perilipin 1)
- RAD23B (RAD23 nucleotide excision repair protein B)
- RGS2 (regulator of G protein signaling 2)
- S100A8 (S100 calcium binding protein A8)
- SCD (stearoyl-CoA desaturase)
- SERPINE1 (serpin family E member 1)
- SLC26A2 (solute carrier family 26 member 2)
- SRI (sorcin)
- STK26 (serine/threonine kinase 26)
- TIPARP (TCDD inducible poly(ADP-ribose) polymerase)
- TKTL1 (transketolase like 1)
- TNC (tenascin C)
- TPSAB1 (tryptase alpha/beta 1)
- TPSB2 (tryptase beta 2)
- TSC22D3 (TSC22 domain family member 3)
- VCAN (versican)
- WEE1 (WEE1 G2 checkpoint kinase)
- ZDHHC11 (zDHHC palmitoyltransferase 11)
- ZFP36L2 (ZFP36 like 2 zinc finger CCCH-type)

Gene set: LJP006 HME1 3H-radicicol-0.37
